# LJP006 SKBR3 3H-BMS-387032-3.33

Organism: Homo sapiens
Source: Enrichr library LINCS L1000 Chem Pert
Set type: genes differentially expressed after treatment with a drug or compound
Resource: https://clue.io/

Up-regulated or higher (52):
ABHD2, ACSL5, ADD3, AGR2, ALCAM, ALDH1A3, CALR, CAT, CD52, CDH1, CHI3L1, CLEC11A, COL11A1, COL1A2, COL6A3, CPM, CYB5A, CYBA, EIF1AY, ENO1, FST, GALNT12, GSTP1, HOXA5, HSD17B4,
ITM2A, LCK, LGALS3, LGMN, LTBP3, MOCOS, MPDU1, NRN1, OVGP1, PARP4, PCCA, PIR, QPCT, RAD51C, RAMP1, SEL1L3, SLC1A1, SLC39A6, SORD, SPINK1, SPINK2, STEAP1, SULF1, TRAF5, TSPAN8,
VWA5A, ZDHHC6

Down-regulated or lower (46):
WASL, RTN2, ENPP2, SIK1, TNFSF10, IER5, CCL5, JUND, DUSP1, ARID4B, PLIN2, MKNK2, MAT2A, TBP, TIPARP, HES1, CAMK2N1, ZNF217, WEE1, CDKN1B, NET1, KRT7, IFRD1, AURKA, PLK2,
RND3, THBS1, FOXJ3, DNAJB1, GOLT1B, HSPA6, SST, NUP62, NFKBIA, CDC42EP4, DDIT4, MYC, CCN1, PTX3, GATA2, CD24, SOX9, CNN3, SUPV3L1, NEDD9, PEG10
